K562 SB431542 10UM 24H
Homo sapiens, Enrichr library Sciplex Drug Perturbation Signatures 2025

Set type: genes differentially expressed after treatment with a drug or compound
Resource: https://jaspar.elixir.no/

Up-regulated or higher (499):
EMSY N4BP2L2 SULF2 PRKCI ZNF83 PTP4A2 PHLPP1 HUWE1 HNRNPUL1 SHTN1 ERBB3 MOB1B CNTNAP2 PDZD8 ERMAP RAB14 CUX1 RALGAPA2 RHOQ ATG5 MMS22L TCERG1 FOXK1 MAPK14 TPM4
EGF FAM13B COX7C TANC2 NEK1 TSPAN5 RAP1B ZNF75D TAPT1 SLC6A6 BLTP1 CYTH1 KCNQ5 BCR P4HB DNAJC7 ANKRD11 MAVS ANP32B STXBP5 AFG2A CELF1 TBCK TET2 MED13L
STIL TBC1D9 ST6GAL1 SYNGAP1 SLC38A2 VMP1 MARK2 RAPGEF1 CAPZB DHX36 NCOA6 LLGL2 TMEM165 ASH2L DHTKD1 ATP11B RBBP5 UBE2D2 LIN52 TMEM87B WDPCP SLC25A13 TMEM116 SLC10A7 NOL11
GOLM2 CAMKMT SLC7A6 NAV1 SEC13 NUP93 TET1 SEC24D ZNF236 LRCH3 THSD4 LARP1B CTBP2 RPS24 IARS1 ATXN7 DCAKD SMARCC1 SRPK2 EIF3H MAP3K10 TTC27 PRIMPOL PTPRH ZMYM2
GPATCH8 UBR3 FAM168B VGLL4 ZCCHC7 ACYP2 IPO7 ST3GAL1 RRBP1 ENOSF1 LCORL ESYT1 RSL1D1 TMEM117 DPP8 ABL1 MACC1 TMEM192 PIGL IPO9 TM9SF4 RAD51B CAPN2 NLRP1 CMC4
MYO9B TMEM41B NR6A1 MMADHC GPC5 FRMD8 HPCAL1 EVI5 NCOA3 NPC1 FYB1 PRPSAP1 DSTN APPBP2 RAB5A AQR STAT5B SUCLG1 ELF2 BLVRA ANGPT1 NGLY1 CTNS SOX6 PCDH9
ERLEC1 P3H1 NCOA1 STX8 SLC2A13 PSMD1 FBXW7 ANTXR2 MTF2 SLC27A5 ZC3H12C ZFAND3 TMEM143 XRRA1 SEC31A SURF4 MALRD1 TEX2 GGT7 SNRK IL6ST SLC7A11 IGF1R GPAT3 GRB10
LYN PIK3CB ADNP2 TACC1 PARD6B SEC62 FOSL1 YY1AP1 SPRED2 FYCO1 ARRB1 PCNT ZFYVE16 WAPL FLNB FBXO42 RORA COX15 NAF1 TUBD1 PIBF1 SLCO2B1 CFAP161 ACD EXOC6
SEC24A PTH2R ATL2 ROCK2 ZC3H18 TARBP1 AFTPH GTF2I CEP128 FBXL4 TRPM7 FAM133B CD2AP HACD3 METTL15 UNC13D TTC17 WWOX ITSN1 SLC35D4 PDIA6 FLNA KIF1B SINHCAF ADGRB3
PARP4 UQCC1 IP6K1 SPG7 VIRMA THOC2 SCAF11 NDC80 HAT1 FBXL20 SEMA3C UBR5 GSE1 EIF4B ABCC1 IQSEC1 SNX9 CREB3L2 ZFHX3 PRP4K GREB1 RUNX1 ABHD3 BRIP1 RDH11
NAP1L4 TRIM37 ZNF785 UBE2I PARD3 TNFAIP8 OLA1 FUBP3 MAP4K3 TTC19 ADAMTS3 GDNF ABL2 PIP4K2A TRPS1 LMBR1 TRAP1 FLOT1 COPS4 SMAP2 ZNF629 HERC4 SRGAP1 CUL1 ANKIB1
MACROD1 HIBCH PPM1H MGST2 PDLIM5 WDR26 IPO5 SLC39A6 BBX CNKSR3 SIPA1L3 WDR82 UBE2B SEPTIN6 FNDC3B AMN1 ADAMTS6 PRRC2B TMEM51 FOXO3 ZNF562 AP3B1 REPS1 TSEN2 GFRA1
NUP153 LRRFIP1 MKI67 YWHAG GMPR KIF13A PIK3C2A ANKRD13C MAPK8 DGLUCY YIF1B ZMIZ1 MECP2 SPATS2 MAP3K5 MYO18A RHOBTB3 RNF216 ANKRD28 TANK ELAPOR2 CEP290 RPS6 MEF2A XPO1
CHCHD3 TGFBR3 CPPED1 PALB2 ESYT2 PIK3CA MAML2 GAB2 PKN2 ELP4 KDM2A SLC39A11 BLVRB SCLT1 IREB2 TBC1D5 EIF5 VCP EIF4G3 DIS3L2 SNX14 CDK13 NAMPT OTUD4 STRBP
EML4 MTHFD1L AGTPBP1 DPY19L3 BAZ1B DCP2 NBAS XRCC2 WIPF1 TRIP11 RPS5 SUMF1 RASA2 IGF2R BABAM2 RAB27B CAVIN2 SRBD1 TENM1 RUFY2 AHCYL2 SPTBN1 RNF213 FAM193B TICRR
PA2G4 CMPK1 ZBTB35 PHKA2 KLHL18 PRKAR2A KYNU TBC1D14 SMU1 TRIM56 SLC30A10 CASS4 ANKRD17 TMEM267 CLCN3 MSI2 PDIA4 NUCB1 UBE2L3 DIAPH1 ITSN2 SDK1 PLXDC2 PCNX1 EPHA6
SPAG9 GANAB MARCHF3 SRRM2 SLC25A12 HSPB1 TRPC1 COX19 UBE2E1 GALM ZNF394 TATDN1 EEF1A1 SFMBT2 RPS20 MYB SAE1 NUP205 LRBA USP49 XXYLT1 DPH6 CCDC142 KRT8 APRT
RPL32 AFF4 ANK3 SLC25A17 FAR1 ZNF280D SERPINA2 DCAF17 PPIG TBCA EIF2AK4 AHNAK TMEM182 IDH1 SIRAL2 AOPEP NUP133 BCAS3 SLC25A2 DNPEP OSBPL3 PACS1 FAM78A RPS18 GEMIN5
ROCK1 SLC20A1 KIAA1328 PHF21A ANO10 KAT6A THRB SLC35F5 MYO9A RNF157 MEF2C CHD9 GLS2 PLXNA4 DYNC1LI1 GLG1 ACSL3 CDK6 TDRD3 SORCS1 DCHS2 HNRNPA2B1 PFKP FARS2 KSR1
R3HDM2 NFE2L2 ESR1 TCF20 B3GAT3 NRXN3 RERG HBE1 LPIN1 TENM3 CPED1 ILRUN ATP2B1 ZNF440 MAPK1 TTC28 PRELID2 AHI1 LDLRAD4 CDK5RAP1 IFT88 NSMCE2 SEC24C LARP4B

Down-regulated or lower (498):
AATF, ABCC4, ABHD2, ABI1, ACLY, ACOT7, ACSM3, ACSS2, ACTR3C, ADAM10, ADD3, ADGRV1, AFF1, AGAP1, AGFG1, AGO1, AGO3, AGPAT4, AHCTF1, AK8, ALG8, ALMS1, ANKMY2, ANKS3, ANO6,
ANXA2, AP2B1, APLP2, ARFGEF1, ARFGEF2, ARHGAP11B, ARHGAP12, ARHGAP17, ARHGAP21, ARHGAP6, ARID1A, ARID2, ARID4B, ARL15, ASAP1, ASCC3, ASPM, ATAD2B, ATF6, ATG10, ATP2A2, ATRX, ATXN2, AUH, BCAT1,
BCL2L1, BICRAL, BMAL2, BRAF, BSG, BTBD1, BTF3L4, C1RL, CALN1, CARD11, CBFA2T3, CBX5, CCDC57, CD44, CDC123, CDC27, CDC42BPA, CDC5L, CDK12, CDYL, CELF2, CEP152, CEP170, CEP83, CERT1,
CLASP2, CLIC1, CLN8, CLPTM1, CLTC, CMTM4, CNOT10, CNOT2, COA7, COLGALT2, COMMD10, COPB1, COX8A, CR1L, CRADD, CREBBP, CRK, CRKL, CRPPA, CSE1L, CTCF, CTNNA1, CTR9, CUL4A, CYRIB,
DAPK1, DAZAP1, DCAF6, DCTN2, DDOST, DDX42, DEAF1, DENND1A, DENND1B, DEPDC1B, DHX15, DLK1, DNAAF5, DNAAF9, DNAJC3, DNAJC9, DNMT3B, DOCK9, DPM1, DUSP16, EDARADD, EEF2, EGFL7, EIF2B3, EIF5AL1,
EIF5B, ELOF1, ELOVL5, EML2, ENO1, EPC2, EPHB6, EPRS1, EPS15, ERC1, ESD, ETFA, EYA3, EZH2, FAF1, FAM193A, FANCC, FANCD2, FASTKD1, FAU, FBXL13, FDPS, FER, FGF13, FOXN2,
FOXP1, FUBP1, GAB3, GALNT2, GAPDH, GART, GATAD2B, GBE1, GCLM, GFOD1, GFPT1, GLYR1, GNAS, GNB1, GNPDA1, GPCPD1, GRAP2, GRB2, GYPE, GYS1, HBG1, HBG2, HBS1L, HERC2, HIBADH,
HIPK2, HLCS, HMGA1, HMGCS1, HP1BP3, HPRT1, HSDL2, ILF3, IQGAP1, ITFG1, KAT2B, KATNA1, KCNJ14, KCNK1, KCNK5, KCTD3, KDM5A, KDM6A, KEAP1, KHDC4, KIAA0319L, KIDINS220, KIF14, KIF15, KIF2A,
KIF2C, KIF4A, KLHDC10, KLHL23, KMT2C, KNTC1, KPNA1, KPNA4, LBR, LDHA, LDLR, LETMD1, LOC112694756, LONP2, LRG1, LRIF1, LRP12, LRP5, LRRC61, LSM14A, MAN1A1, MAP3K2, MCAM, MED27, MFGE8,
MFSD11, MICAL3, MKLN1, MKNK2, MLLT10, MPHOSPH9, MRPL3, MSMO1, MTA3, MTCH2, MTCL2, MTFR1, MTHFR, MTMR2, MTPN, MUSK, MYCBP2, MYO1D, MYSM1, NACC1, NAP1L1, NASP, NBEAL1, NCAPD2, NCOA4,
NDUFS1, NDUFV1, NFAT5, NFATC3, NFIA, NOL4L, NPEPPS, NQO2, NR2C1, NSD2, NSUN4, NUP107, OAZ1, OGA, OPA3, OXNAD1, P4HA1, PABPC1, PACSIN2, PAN3, PANK3, PARK7, PARVB, PCMTD1, PCSK7,
PDIA3, PDPK1, PEAK1, PEX14, PFKL, PHACTR4, PHC3, PHTF2, PI4KA, PIAS1, PIF1, PIKFYVE, PLCD1, PLCL1, PLOD1, PNISR, POLE2, POLG2, POM121C, PPIB, PPM1G, PPP1R9B, PPP4R3B, PRAME, PRC1,
PRDX1, PRDX5, PRKCB, PRKDC, PROC, PRR11, PSME4, PTK2B, PTMA, PTPN12, PTPRA, PTPRB, PUS7, RAB11FIP1, RAB3GAP2, RANBP1, RANBP9, RBBP4, RBM20, RBM39, RBM6, RCC1, RCL1, RELN, RESF1,
REST, REV3L, RFC2, RHBDD2, RHOH, RHOT1, RIPK1, RLF, RMND1, RNASE3, RNGTT, RPL13A, RPL15, RPL27A, RPL30, RPL34, RPL37, RPL6, RPL7L1, RPLP0, RPLP1, RPS15, RPS2, RPS3, RPS8,
RPSA, RSF1, RTF1, RTN4, RUFY1, RUVBL2, SAMD8, SCAI, SCAND3, SCFD1, SELENOF, SEMA4B, SEPTIN11, SERF2, SERP1, SETD1A, SETD2, SETD5, SFPQ, SFTPA2, SH2B3, SH3GL1, SIL1, SKIC3, SKP1,
SLC1A5, SLC20A2, SLC25A21, SLC25A25, SLC25A37, SLC25A42, SLC2A1, SLC2A3, SLC30A9, SLC6A8, SLF2, SLTM, SMARCA4, SMCHD1, SMG6, SMYD3, SND1, SPRED1, SPTA1, SQLE, SREBF2, SRSF4, SSBP3, ST3GAL2, ST3GAL3,
STAMBP, STIM1, STK24, STON2, STRN3, SUGP2, TAC4, TAF15, TAF4, TAOK3, TAPBP, TARS1, TBC1D22A, TBC1D23, TBL1X, TBL1XR1, TCAF1, TCF12, TEAD4, TENT2, TERF2, TFCP2, TFDP2, TFR2, TFRC,
TGFB1, THRAP3, TIAM2, TIMM23, TIMP1, TLK1, TMEM131L, TMEM164, TMEM248, TMOD3, TMPO, TNKS, TNRC6B, TPI1, TPR, TPX2, TRA2B, TRIM28, TRIP12, TRPC4AP, TSLIG1, TTC21B, TUBA1B, TUBB, TWSG1,
TXK, TYK2, UBAC1, UBE2G1, UBE2H, UBE2K, UBE2R2, UBE2Z, UBR4, UFD1, UIMC1, UPF3A, UQCRH, URI1, USP15, USP42, USP9X, UTP20, VCL, VEZT, VIM, VPS13B, VPS13D, VPS53, VPS72,
VRK2, WASL, WIPF2, XPR1, YARS1, YES1, YTHDF2, ZBTB20, ZBTB44, ZDHHC14, ZFPM2, ZFYVE9, ZMYND8, ZNF124, ZNF148, ZNF175, ZNF318, ZNF407, ZNF430, ZNF609, ZNF800, ZSWIM6, ZZEF1
